Acyclovir-330 mg/kg in Saline-Rat-Bone marrow-3d
Rattus norvegicus, Enrichr library DrugMatrix

Set type: genes differentially expressed in rat or human cells and tissues after a compound
Resource: https://ntp.niehs.nih.gov/drugmatrix/

Up-regulated or higher (351):
Pcyt1a Fam117a Btf3 Inpp5b Serpini2 Fkbp5 Pan3 Ifngr1 Myo9b Fmnl1 Rbm3 Bcas2 Mrpl53 Rfwd3 Rbm25 Rpl35a Rps8 Cstb Cdk11bl1 Oas1k Kcna2 Hmga2 Mki67 Cmtm7 Stk38
Ncapd2 Hnrnpk Mmp2 Cfl1 Atp5pb Myh9 Zfp36l2 Hnrnpf Gypc Sh3bgrl3 Npm1 Fcmr Ifit1 Tollip Tcp11l2 Ankrd13c Fnbp4 Rpl10 Fgl2 Rps17 Wbp2 Rpl23 Gch1 Rab11b LOC498277
Cxxc5 Ccnt2 Vps51 Akr1a1 Lcp1 Ldhal1 Dusp7 Dazap1 Uhrf2 Zfp422 Capn15 Tmcc2 Morc3 Rnasek Srsf11 Cd48 Farsb Kdelr1 Pecr Lamp1 Ankrd10 Mpst Als2cl Psmb4 Trim5
Krcc1 Slc7a7 Tacc3 Slurp1 Cr1l Ubr7 Pabir1 Rab29 Plac8 Fbxo11 Lmo4 Gstp1 Son Psma1 Prpf39 Mgat3 Rpia Marchf6 Rpsa Pgap6 Acyp1 Trir Mpp1 Tln2 Hck
Cpeb4 Prkd2 Snrpel1 Smim14 Prf1 Qki Cnpy3 Fech Wbp1l Cnppd1 Tram1 Cdr2 Ube2j2 Tsc22d4 Khk Rsad2 Rmi1 Ybx3 Ybx1 Arhgap45 Trappc13 Saal1 Isy1 Rpl32 Ankib1
Stmp1 Fam193b Trak2 Alox5ap Atp5f1a Tpm4 Ptp4a3 Arl5c Usp7 Pts Smox Vmp1 Snrpb Zfp638 H2az2 Runx1 Wdr1 Cdca4 Pon2 Oser1 Snx2 Ran Stard7 Hp Zfp418
LOC120101643 Abhd8 Arl8b Lrba Syvn1 Impact Nptxr Cltc Dek Mxd4 Pkd2 Nisch Btg2 Hectd1 Lrg1 Ngrn Zfp36l1 Adra1b Cic Tk1 Ranbp9 Mrpl52 S100a9 Myl11 Tyrobp
Nek9 Tmem131l Vdac3 Uqcrh Ttyh3 Rps7-ps20 Nlgn2 Atp5f1c Ddx27 Hrg Il2rg Cox5a Creg1 Zc3h15-ps3 Rnf10 Id2 Snx3 Lilrb4 Shisa5 Sdcbp Ddx42 Fam98c Lyl1 Rab21 Tmem11
Srrm2 Abcb10 Diaph1 Popdc2 Anxa1 Ptpa Vps72 Fth1 Cert1 Txnip Adgre5 Ccr1 Rhcg Arf4 LOC100910973 Lage3 Nfe2 Ceacam1 Dstn Ghdc HIAT1 Clk3 Hemgn Rnf130 Glod5
Cblb Mau2 St3gal5 Ccl6 Nfe2l2 Glul Zfc3h1 Atp2b1 Ccni Tsc22d1 Akap8 Map4k2 Ptgds Thada Mrpl17 Hipk1 Mvk Mrps5 Rmnd5a Exoc3l4 Prg2 Ewsr1 Cox18 Cdc42ep3 Dync1li2
Tfrc Ppp1cb Tm9sf1 Cnn2 Hsbp1 Ldha Ctdsp1 Ptpn18 Lrrfip1 Arhgef18 Amfr Kdelr2 Clcn1 Hk1 Cd37 Akap17a Cox7b Nop53 Zmat2 Bpgm Irf7 Psme2 Mfn2 Nudt4 Mmp14
Blk Gclm Zfp469 Emb Zfand6 Csrp1 Calm3 Stmn1 Tacr1 Rps11 Calm2 Rraga Smap2 Myef2 Bcap31 Fmnl3 Lyz2 Baat Dnajc9 Chd4 Tpt1 Tspan3 Arpc1b Degs1 Scn4a
Dohh Rassf5 Coro7 Bst1 Rac1 Asic3 Abi1 Lgals1 C17h6orf62-ps1 Ctss Gsta2 Cdc25b Lcn2 Prdx2 Cks2 Katnbl1 Smc1a Pcbp1 Ptpn11 Arl2bp Msl1 Ppm1a Lig4 B3GNT1 Prex1
Ctsz Gda Cd74 Mybl2 Polr2f Memo1 Clta Cd1d1 Hmbs Asxl1 Hmgb1 H2ax Rab5if Zranb2 Rab8b Rbbp7 Cd53 Rps5 Cd44 Rpl29 Rrm1 Slc30a9 Mgst1 Adora3 Rbm39
Tarbp2

Down-regulated or lower (249):
Ccdc126, Skap2, Ciapin1, Msrb1, Acta2, Fbxl3, Med25, Rps10, Psmb7, Lypla2, Acadl, Rpl39, Jchain, Phb2, Rnpep, Ap2m1, Vim, Emc10, Usp3, Hspe1, Gabpb1, Fen1, Sub1, Lgals3, Atp1b1,
Arhgap11a, Itm2c, LOC685548, Blzf1, Sparc, Nsun2, Rpl21, Ctla2a, Hspa5, Fbl, Polr1c, Fam98a, Ckap5, Pias1, Arf5, Mrps23, Fcna, Col1a1, Shmt2, Tbca, Tubb4b, Plpbp, Ccdc59, Fos, Atp6v1a,
Ola1, Sars1, C1qa, Alas2, Ubxn6, Copb2, Tmpo, Gadd45a, Psmb3, H1f0, Flna, Mat2b, Ubl4a, Furin, Psme4, Dhrs11, Clec4a3, Mrpl28, Larp7, Bloc1s2, Dusp2, Ubqln1, Dis3l, Mrps33, Xpo7,
Unc50, Psma5, Slpi, Tprg1l, Ints14, Actl6a, Rps19, Acsl4, Prps1, C1h11orf58, Clk4, Sae1, Ppa1, Dennd4b, Urod, Nedd8, Rps15, Sod1, RT1-Da, Cdc42, Eif4g2, Lsp1, Anp32e, Fbxo7, Uba2,
Bzw1, Sdhb, Babam2, Osbpl9, Samm50, Puf60, Cops4, Sf3b2, Gpnmb, Mdh2, Tmem50a, Mmp9, Gusb, Ctsh, Col10a1, Atp5mc2, Psmd13, Abcf1, Rere, Gtpbp2, Ndufaf8, Dusp11, Tubb5, Cenpt, Txn1,
Nkg7, Ostf1, Carhsp1, Chordc1, Pgam1, Inhbe, Tuba1b, Ucp2, Srd5a3, Nsa2, Lyar, Ier2, Ndufs2, Bola1, Psma4, Ypel4, Smad5, Plcl2, Sms, Ndufb8, Macroh2a1, Rpl12, Eif2s1, Pitpnb, Guk1,
Psmb10, Bnip3l, Sumo3, Etf1, Rnf26, Rps6, Tmem14c, Ap1s2, Adora1, Eif4a1, Foxa3, Zup1, Eif3g, Fbxl5, Tmem256, Top1, Nudt16l1, Hnrnpm, Tnpo3, Odc1, Col9a2, Taldo1, Prph, Rack1, Eif5,
Spcs3, Cbx5, Rps20, Pdia3, S100a4, Rpl6, Trim28, Alad, Eef1b2, Cmpk1, Nup88, Psmc4, Mbd3, Abcb6, Mvd, Rnps1, Fcnb, Nucks1, Hdac1, Hspa8, LOC100912041, Rexo2, Hprt1, Prkag1, Ankmy2,
Tmed7, Igfbp5, Cox17, Vps25, Ip6k1, Ube2z, Tmed9, Gars1, Gata1, LOC682398, Pnp, Dnase1l3, Psmc2, Ampd2, Fip1l1, Arhgdib, G0s2, Tcp1, Rbm17, Ubqln4, Cuta, Arl4a, Cma1, Ypel3, Cdc5l,
Psmd6, Isca1, LOC366772, Hopx, Ciao2b, Gnb1, Sdf2l1, Spc24, Dnajc15, Aif1, Kat2b, Cope, Asb8, Kel, Prr13, Atp5mc3, Ctbp1, G3bp2, Etnk1, Mif, Ppie, Arid2, RGD1563521, C1qc
